# BRD-A61470182_N-FORMYLMETHIONYLALANINE_A375_24.0_h_10.0_um

Organism: Homo sapiens
Source: Harmonizome dataset LINCS L1000 CMAP Signatures of Differentially Expressed Genes for Small Molecules
Set type: small molecule perturbation
Association: gene-small molecule associations by differential expression of gene following small molecule perturbation
Measurement: gene expression by L1000 assay

Increased expression (44):
- SFRP1 (secreted frizzled related protein 1)
- RIPK4 (receptor interacting serine/threonine kinase 4)
- CTNND1 (catenin delta 1)
- FLNB (filamin B)
- SPOCK1 (SPARC (osteonectin), cwcv and kazal like domains proteoglycan 1)
- RNF128 (ring finger protein 128)
- CLDN7 (claudin 7)
- TMPRSS2 (transmembrane serine protease 2)
- CEMIP (cell migration inducing hyaluronidase 1)
- LPAR6 (lysophosphatidic acid receptor 6)
- CADM1 (cell adhesion molecule 1)
- GPATCH8 (G-patch domain containing 8)
- AKR1C1 (aldo-keto reductase family 1 member C1)
- TM4SF1 (transmembrane 4 L six family member 1)
- ZNF274 (zinc finger protein 274)
- TCTA (T cell leukemia translocation altered)
- LAMA4 (laminin subunit alpha 4)
- MEST (mesoderm specific transcript)
- PIK3CA (phosphatidylinositol-4,5-bisphosphate 3-kinase catalytic subunit alpha)
- PON3 (paraoxonase 3)
- MALL (mal, T cell differentiation protein like)
- C1orf116 (chromosome 1 open reading frame 116)
- AKR1C2 (aldo-keto reductase family 1 member C2)
- ADGRL2 (adhesion G protein-coupled receptor L2)
- CYP1B1 (cytochrome P450 family 1 subfamily B member 1)
- GABRP (gamma-aminobutyric acid type A receptor subunit pi)
- CDC50B (cell division cycle 50 P4-ATPase accessory subunit B)
- WNT5A (Wnt family member 5A)
- CCL5 (C-C motif chemokine ligand 5)
- PRUNE2 (prune homolog 2 with BCH domain)
- S100A8 (S100 calcium binding protein A8)
- HLA-B (major histocompatibility complex, class I, B)
- EXT1 (exostosin glycosyltransferase 1)
- PLA2G4A (phospholipase A2 group IVA)
- KANK1 (KN motif and ankyrin repeat domains 1)
- EPN2 (epsin 2)
- XYLT1 (xylosyltransferase 1)
- SERPINA1 (serpin family A member 1)
- TRDV3 (T cell receptor delta variable 3)
- IGHM (immunoglobulin heavy constant mu)
- LRIG1 (leucine rich repeats and immunoglobulin like domains 1)
- CDC42EP3 (CDC42 effector protein 3)
- 1060P11.3
- TRD (T cell receptor delta locus)

Decreased expression (35):
- GRB14 (growth factor receptor bound protein 14)
- GALNT6 (polypeptide N-acetylgalactosaminyltransferase 6)
- GSTM3 (glutathione S-transferase mu 3)
- CYBRD1 (cytochrome b reductase 1)
- COL9A3 (collagen type IX alpha 3 chain)
- F2RL1 (F2R like trypsin receptor 1)
- REEP1 (receptor accessory protein 1)
- RRAGD (Ras related GTP binding D)
- CSNK1A1 (casein kinase 1 alpha 1)
- PTGDS (prostaglandin D2 synthase)
- SQOR (sulfide quinone oxidoreductase)
- TMBIM6 (transmembrane BAX inhibitor motif containing 6)
- PLAAT3 (phospholipase A and acyltransferase 3)
- SOX9 (SRY-box transcription factor 9)
- CHN2 (chimerin 2)
- GATM (glycine amidinotransferase)
- PBLD (phenazine biosynthesis like protein domain containing)
- LHX2 (LIM homeobox 2)
- UGCG (UDP-glucose ceramide glucosyltransferase)
- ALCAM (activated leukocyte cell adhesion molecule)
- PRSS3 (serine protease 3)
- PRKACB (protein kinase cAMP-activated catalytic subunit beta)
- MARCKSL1 (MARCKS like 1)
- TGFBR2 (transforming growth factor beta receptor 2)
- ATP6V1D (ATPase H+ transporting V1 subunit D)
- ANO1 (anoctamin 1)
- HSPA1A (heat shock protein family A (Hsp70) member 1A)
- DKK1 (dickkopf Wnt signaling pathway inhibitor 1)
- CPVL (carboxypeptidase vitellogenic like)
- CDH11 (cadherin 11)
- NR2F2 (nuclear receptor subfamily 2 group F member 2)
- CHMP4A (charged multivesicular body protein 4A)
- THY1 (Thy-1 cell surface antigen)
- HAL (histidine ammonia-lyase)
- CTSB (cathepsin B)
